# CPC006 HA1E 24H-pi 103 hydrochloride-11.1

Organism: Homo sapiens
Source: Enrichr library LINCS L1000 Chem Pert
Set type: genes differentially expressed after treatment with a drug or compound
Resource: https://clue.io/

Up-regulated or higher (88):
- LAMP2 (lysosome associated membrane protein 2)
- NR0B1 (nuclear receptor subfamily 0 group B member 1)
- NPR2 (natriuretic peptide receptor 2)
- APOE (apolipoprotein E)
- CCNA2 (cyclin A2)
- DNAH6 (dynein axonemal heavy chain 6)
- PLPBP (pyridoxal phosphate binding protein)
- H2BC8 (H2B clustered histone 8)
- MAB21L1 (mab-21 like 1)
- ZNF468 (zinc finger protein 468)
- LZTS1 (leucine zipper tumor suppressor 1)
- CASP6 (caspase 6)
- STK17A (serine/threonine kinase 17a)
- AMACR (alpha-methylacyl-CoA racemase)
- CLIP1 (CAP-Gly domain containing linker protein 1)
- ZNF492 (zinc finger protein 492)
- HDAC6 (histone deacetylase 6)
- OSGIN1 (oxidative stress induced growth inhibitor 1)
- DDR2 (discoidin domain receptor tyrosine kinase 2)
- AGK (acylglycerol kinase)
- TBC1D31 (TBC1 domain family member 31)
- BRCA2 (BRCA2 DNA repair associated)
- IQCK (IQ motif containing K)
- IDH2 (isocitrate dehydrogenase (NADP(+)) 2)
- NPAS2 (neuronal PAS domain protein 2)
- KCND3 (potassium voltage-gated channel subfamily D member 3)
- NFATC3 (nuclear factor of activated T cells 3)
- PPFIBP1 (PPFIB scaffold protein 1)
- TAF6 (TATA-box binding protein associated factor 6)
- PRAMEF11 (PRAME family member 11)
- POU4F2 (POU class 4 homeobox 2)
- IL13RA1 (interleukin 13 receptor subunit alpha 1)
- PPFIBP2 (PPFIB scaffold protein 2)
- KPNA6 (karyopherin subunit alpha 6)
- TANC2 (tetratricopeptide repeat, ankyrin repeat and coiled-coil containing 2)
- SPICE1 (spindle and centriole associated protein 1)
- ZWINT (ZW10 interacting kinetochore protein)
- NR4A3 (nuclear receptor subfamily 4 group A member 3)
- ANK2 (ankyrin 2)
- ACTL7A (actin like 7A)
- COMMD4 (COMM domain containing 4)
- DCSTAMP (dendrocyte expressed seven transmembrane protein)
- CA4 (carbonic anhydrase 4)
- HSPA13 (heat shock protein family A (Hsp70) member 13)
- NPHP4 (nephrocystin 4)
- IL17RC (interleukin 17 receptor C)
- IL12A (interleukin 12A)
- PTPN21 (protein tyrosine phosphatase non-receptor type 21)
- MPP3 (MAGUK p55 scaffold protein 3)
- TAPBPL (TAP binding protein like)
- MAPRE3 (microtubule associated protein RP/EB family member 3)
- LOC100508797
- KDR (kinase insert domain receptor)
- EXD3 (exonuclease 3'-5' domain containing 3)
- EPOR (erythropoietin receptor)
- PRR14 (proline rich 14)
- BHLHE40 (basic helix-loop-helix family member e40)
- AOX1 (aldehyde oxidase 1)
- FZD9 (frizzled class receptor 9)
- TCF20 (transcription factor 20)
- TALDO1 (transaldolase 1)
- ID4 (inhibitor of DNA binding 4)
- THAP1 (THAP domain containing 1)
- ITPK1 (inositol-tetrakisphosphate 1-kinase)
- NRTN (neurturin)
- MYO9B (myosin IXB)
- TCF12 (transcription factor 12)
- CD52 (CD52 molecule)
- PIH1D1 (PIH1 domain containing 1)
- KCNQ2 (potassium voltage-gated channel subfamily Q member 2)
- SIGLEC8 (sialic acid binding Ig like lectin 8)
- ALOX5AP (arachidonate 5-lipoxygenase activating protein)
- ACAD8 (acyl-CoA dehydrogenase family member 8)
- IFNGR1 (interferon gamma receptor 1)
- PPIA (peptidylprolyl isomerase A)
- HAUS5 (HAUS augmin like complex subunit 5)
- LILRA5 (leukocyte immunoglobulin like receptor A5)
- SPAG7 (sperm associated antigen 7)
- NUCB2 (nucleobindin 2)
- CAPN1 (calpain 1)
- NR0B2 (nuclear receptor subfamily 0 group B member 2)
- PRG4 (proteoglycan 4)
- PSMA7 (proteasome 20S subunit alpha 7)
- ATP6V0A1 (ATPase H+ transporting V0 subunit a1)
- POU5F1P4 (POU class 5 homeobox 1 pseudogene 4)
- PCNA (proliferating cell nuclear antigen)
- CXCR5 (C-X-C motif chemokine receptor 5)
- AFF1 (ALF transcription elongation factor 1)

Down-regulated or lower (160):
ABHD2, ACYP2, ADAM18, ADAM3A, ADH1B, ADH5, ADISSP, ADO, ADRB1, ADSL, AHNAK, AIMP2, AKR1C3, AKT1, AKTIP, ALDH3B1, ALOX15B, AMOT, ANGEL1, ANKRA2, ANXA11, AP1M2, AP3D1, APBB2, APC,
APC2, APOOL, ARHGAP28, ARHGAP29, ARHGEF2, ARID4A, ARL4C, ASB9, ASRGL1, ATP6V1D, BATF, BGN, BRAP, BTC, BUB1, C5, CA12, CADM1, CADM3, CAPRIN2, CASQ2, CAT, CBFA2T2, CCHCR1, CCL8,
CCNF, CD28, CDKL1, CDKN2D, CDSN, CENPM, CEP135, CFLAR, CHL1, CHMP6, CHST3, CLDN7, CLEC4M, COLGALT2, COPZ2, COX5A, CPS1, CPS1-IT1, CREBL2, CROCC, CYP2A6, DCK, DFFB, DLK2, DNPH1,
DPP6, DPY19L2P2, DRAM1, DSG2, DUSP4, DYNLL1, DYRK1B, E2F4, EDDM3B, EIF3M, EPAS1, EPS8L2, ERAL1, ESS2, ETS2, ETV3, ETV6, EVA1B, EXOC6B, EXOSC5, EXT2, FAIM, FBXL12, FDFT1, FICD,
FKBP1A, FOXO1, FRMD8, FXYD5, GADD45B, GAPDH, GATA3, GET1, GHRHR, GINS1, GIPR, GJB5, GNAS, GRID2, GRN, H3-3B, HADHA, HADHB, HAUS7, HFE, HLA-B, HLA-DRA, HOXA11, HPX, IARS1,
IGFBP1, IGFBP2, KCTD12, KNOP1, MAPKAPK5-AS1, MBNL2, MCUR1, ME2, MNAT1, NALF2, NAXD, NKAPD1, NOP14-AS1, NOTCH1, OSER1, PLEKHJ1, PNKP, REX1BD, RITA1, RSRP1, SLC2A6, SLC35F2, SSBP2, STIMATE, TENT4A,
THAP11, TIGAR, VCAN, WNT6, XBP1, YJU2, ZNF93, ZNHIT1, ZPBP, ZRSR2
